Organism: Homo sapiens
Source: Harmonizome dataset LINCS L1000 CMAP CRISPR Knockout Consensus Signatures
Set type: gene perturbation
Association: gene-gene associations by differential expression of gene A following perturbation of gene B
Measurement: gene expression by L1000 assay

Increased expression (249):
PCNA, STC2, HSPA1A, CXCL8, DDIT3, SLC2A3, PLAAT3, G0S2, ACSL1, SCGB2A2, TFRC, PLIN2, CDKN1A, TRIB3, CHAC1, PLOD2, SCGB1D2, IFRD1, SAT1, SERPINA1, HMOX1, S100A12, DNAJB9, MKNK2, EGR1,
RRAGC, ATP1B3, POLR2D, MMP9, THBS2, SLC38A1, GNA11, IL6, AREG, PLCB4, PIP, FNDC3B, HOXC6, FOSB, GABARAPL1, ISG15, ASNS, S100P, KRT23, HOXC10, CD55, LTF, CKS2, MAP4K4, ZNF91,
PCK1, MAGEA3, RPS27L, ADIRF, BTG1, IL13RA2, KRT18, TNFAIP3, MCAM, HSPA6, IFI27, SLC38A2, NPC1, CHIC2, MAF, PROM1, LRRC17, GADD45A, NOP56, S100A9, C2CD5, MECOM, SYT11, RGS2, FTH1,
BRD2, TSC22D2, KLHL24, CST7, H2BC12, JMJD6, PPP1R16B, SRGN, TPD52L1, SMAD7, GPR137B, PPP1R15A, GLRX, MX1, MCM2, HSPH1, GNG11, HTATIP2, FBXW7, UGT2B28, DSP, TFPI2, ADM, MIR22HG, LYZ,
RGS3, RRAGD, MINK1, MPO, DNAJB1, ARHGEF2, LRRFIP1, TIPARP, DYNLL1, AKR1C2, LY75, IDH3B, LONP2, HERPUD1, RASGRP3, ANKRD11, ATF3, S100A8, MS4A3, POSTN, SLC35D2, ELANE, CDS2, RSRP1, ZEB2,
SEPHS2, NSFL1C, GOLGA8A, APMAP, DYNLRB1, SMYD2, KCNJ16, CTH, INHBA, VCAM1, IFI44L, CTSG, MGAM, PLA1A, ZMYND8, ESF1, IER5, UFM1, EFHD1, HGF, ARMCX3, RGS16, CXCL13, CTNNAL1, TTLL7,
PFDN4, MLLT11, DUSP5, LGALS8, THSD7A, TTC39A, TNIP1, LEPR, P4HA2, YPEL5, LGALS3, LAMB1, TAP1, VEGFA, OFD1, SCAND1, ALDH1A1, STK39, IFI6, GLA, FXR1, SLC2A1, CITED2, HSPA5, EVA1B,
ADRB2, CEBPG, NEFM, KIF1A, CEACAM8, GBA1LP, CLCN4, ADGRL4, FGB, SNRPG, PMAIP1, MAN2A1, GSK3B, GNAS, MNDA, ITCH, DDRGK1, LSM5, ZMAT3, NXT1, GALC, ISG20, TMX4, TENT5C, USP36,
ADGRF5, MEG3, CA12, ANK2, AKAP12, GULP1, KRT14, BTF3P11, DHRS2, YTHDF1, BCL2L1, JUNB, IDS, ARL4A, FIS1, BRD4, ESM1, ATG3, ERP44, HAPLN1, LCMT1, SLC7A5, TOB1, GARS1, PLK2,
BUD31, TMEM140, RNF167, RELN, ZNF160, PRAME, SNRPB2, MAP1LC3B, PHF20, NR4A2, APOLD1, EIF5B, WDR45, BLTP2, ANK3, ALDH7A1, SERPINE2, IFI30, NDRG1, PRRG1, VEGFC, LYST, POLR1D, EIF2AK3

Decreased expression (250):
COPS7A SPON1 TNNT1 MMP7 CPE COL4A6 MB SKIC8 PRKCA HMGCS1 TMEM158 PPP1R3C DES DIPK1A ACP3 SUB1 ATXN10 ATP2A2 ANXA6 IGFBP2 SLC15A2 DENND2B ENO2 FCGBP RXRA
CCNA2 SIRT3 PCSK1N COL4A5 MPZL2 BIRC5 LMO3 AQP3 CASP10 ADAM28 MSLN PUF60 CIT SDC1 SALL2 TXNIP ANP32A ANKS1B SUSD4 FXYD6 MSMB AKR7A2 C7 IFRD2 EIF5A
DPYD LPCAT1 ACTA1 ATP2B4 ACTG2 DAPK1 TIMP3 MRPS7 IFT57 ETS2 CHKB ANOS1 NXN AHNAK2 MYL1 PRKDC NCAPD3 GRB7 BCHE MOXD1 DLGAP5 PPP3CA DPYSL3 DUOX2 MDFIC
MBOAT7 TFAP2C UQCR10 PRMT5 CYB561 SERPINB3 COLEC12 HNMT APEX1 CDC25B MMP10 POLE2 NVL GLO1 SCGB1A1 EPAS1 CASP1 TFDP1 TCF21 HSD17B6 RAB4A OAZ2 GAS1 TTC3 RAB25
CETN2 HAUS4 ICMT KRT13 PCTP ADORA2B VANGL1 COL5A1 GNAO1 ELK3 BEX3 TMPRSS2 MEIS1 ORC1 RTN2 FBP1 WT1 PID1 LGALS13 PEA15 CD59 FCER1A MAP3K5 CCN2 GPD1L
SERPINB5 CHRDL1 FMO5 CDCA3 PMP22 NBL1 H1-0 ACTC1 PSME1 ZW10 PALLD TLK2 SELENOW NPR3 PPP3CB PDE4B MRPL12 MUC4 AKT1 ACOX2 MUC16 MRTFB NIPSNAP2 GPATCH8 NCAM1
DNAAF5 GSTA4 ALDH3A2 EMP1 SAMHD1 PTPRN2 RFC5 ME2 TTN SLC2A4RG ABCC3 ASCL1 MCTP1 PSMC3 CPVL UBE2G2 TSPAN6 GABBR1 SRC XPO7 NRGN ASF1B CDC7 IKBKE CLCA1
RFC2 CAPZB C1RL HPGD KIF11 CD58 CADM1 ADCY3 PHB2 PPP5C SUMO3 NUCKS1 AXL UBE2N PLAT NOTCH2 ATP10B CRLF1 FABP7 PDLIM3 WEE1 IL18 ID3 ENOSF1 CKM
EFNB3 GMNN TAF9B NEK4 SVIL MRPS28 XPO1 PLP1 CTSH ID4 LOXL1 RIPK4 THY1 KCNN4 ACAD8 KLHDC3 NKX2-1 PTGS1 DCAF11 GAL DCXR LAMB3 SRSF1 CCNB2 SHMT1
MRPS27 PSRC1 ALDH5A1 IPO5 CRELD2 MEIS2 NCAPD2 ARHGAP32 CELSR1 PRMT1 FOLR1 RAD51AP1 PIGR PODXL TRIP13 LAPTM4B RAPSN NDN HS3ST1 CX3CR1 TCF7L2 RHOA SPARC MALL MYOT

Gene list: FIBP
fibroblast growth factor (acidic) intracellular binding protein. Acidic fibroblast growth factor is mitogenic for a variety of different cell types and acts by stimulating mitogenesis or inducing morphological changes and differentiation. The FIBP protein is an intracellular protein that binds selectively to acidic fibroblast growth factor (aFGF). It is postulated that FIBP may be involved in the mitogenic action of aFGF. Two transcript variants encoding different isoforms have been found for this gene. [provided by RefSeq, Jul 2008] (NCBI Entrez Gene Database, 9158)
Link: https://ncbi.nlm.nih.gov/gene/9158
